# Imef Sdhc-Loss Stable Line GSE114244 1

Organism: Mus musculus
Source: Enrichr library RNAseq Automatic GEO Signatures Mouse
Set type: genes differentially expressed between conditions of a GEO RNA-seq study

Up-regulated or higher (250):
Fxyd5, Slc35d1, Ttc39b, Elovl3, Smim20, Cdkn1a, Tmem177, Rasal1, Prmt7, Sh3bgrl2, Aig1, Qdpr, Htr1b, Ddit4l, Msi1, Sh2d6, Rpl15-ps6, Stox2, Lyrm9, Cyfip2, Unc13c, Nudt19, Rassf10, Cttnbp2, Prdx6,
Etv4, Kcnab1, Ctsc, Slc20a2, Akr1b1, Emid1, Hhex, Relt, Oxnad1, Ankrd45, Fbxo41, Gm29216, Sox13, Capn5, Map7, Castor1, Tes, Ggta1, Rbm47, Ahcyl, H2-Eb1, Pir, Pam16l, Xrcc5, Coxfa4l3,
H2-Ab1, Nsun7, Fosl2, Lhx9, Ca12, Trib3, Prkg2, Mfsd6, Grem2, Fndc9, Cth, Adamts14, Setd6, Anxa3, Gpt2, Slc2a9, Kazn, Dtna, Top1mt, Mab21l3, Sesn2, Prmt3, Abcb1a, Ccnd1, Fbxo16,
Lrfn3, Arhgef3, Shmt2, Acy3, Ctsh, Gm7993, Exosc2, B4galnt1, Rai2, Sp6, Perp, Plch2, Tdg-ps, Mmp3, Plch1, Dnaaf5, Nmnat3, Vegfa, Flt4, Adpgk, Abcb4, Phlda1, Pierce1, Irf5, Svop,
Vipr1, Ap1g2, Tspan17, Plcg2, Rap1gap, Dusp15, Slc20a1, Evpl, Cutal, Slc25a48, Ankk1, Jph4, Hebp2, Mei4, H2-K1, Mapkapk3, Zfp641, Adam22, Ddx3y, Lurap1l, Stbd1, Afap1l1, Nipsnap1, Mtmr10, Tbc1d2,
Sh3gl3, Erc2, Fanca, Gm20939, Kdm5d, Tagap1, Comtd1, Ttll9, Mthfd2, Psph, Larp6, Kat2a, Isoc2b, Nexn, Tshr, Rpl15-ps2, Alkal1, Dnaja3, Chac1, Insl6, Abcb1b, Ttpa, Ica1, Ccng1, A630001G21Rik,
Aen, 2610318N02Rik, Gal3st1, Gch1, Mmp10, Spata13, Tbx4, Klhl22, Slc19a2, Gng11, Alas1, Lratd2, Slc25a33, Zfp462, Cyp2j9, Akr1b8, Ppp5c, Celf4, St14, Mdh1b, Prxl2b, Cfap100, Ldhb, Kif19a, Robo3,
Pvr, Xkr5, Nkpd1, Otulinl, Etnk2, Mgam, 2200002D01Rik, Hoatz, Eif2s3y, Gadd45a, Ankrd6, Rnaset2b, Hspa9, Gspt2, Prrg4, Ca2, Ccnd2, Tigar, Nipal4, Nkd2, H2-DMb1, Dph5, Zfp296, Fahd2a, Atp8a1,
Nap1l2, Depdc7, Rnd1, Slc38a1, Esr1, Got1, Trp53i11, Ppif, Pdpn, Hs3st6, Mdm2, Mri1, Tdg-ps2, Fggy, Myh14, Gng2, Ociad2, Pdcd5-ps, Tmem70, Rab11fip1, Raver2, Ddx54, Gsto1, Parvb, Tm4sf1,
Gtse1, Gria3, Rrm2, Ccne1, Csrnp1, Tuba8, Msrb2, Cacng8, Lactb2, Rps7-ps3, Cnksr1, Slc22a4, Tmeff2, Cep126, Pmaip1, Grhl3, Klrg2, Pitx1, 2310030G06Rik, Asns, Arap2, Syce2, Lonrf3, Cpz, Irx3

Down-regulated or lower (250):
Hmgcs1, Rnf150, Boc, Slc7a2, Ramp2, Rgma, Tbl1xr1, Col11a1, Kctd12, Deptor, Ldlr, Farp2, Tmem260, Bmf, Cspg4, Rftn2, Zfta, Rspo3, Zbtb7c, Synm, Ephb3, Sobp, Pdia5, Nts, Apoe,
Lgr4, Clec3b, Medag, Cdk19, Casp9, Clec11a, Trps1, Erbin, Ccser1, Btd, Mest, Tgfb3, Jarid2, Sncaip, Plce1, Angpt1, Elavl2, Fzd2, Adamts16, Lrrc75b, Lox, Chi3l1, Lpar1, Gli3, Kbtbd11,
Gas1, Ttc28, Adgrl2, Arl15, Clcn6, Clmp, Tbx18, Phf14, Cd9, Fkbp10, Tmem131l, Tubb2b, Pbx1, P3h1, Lgi4, Ddah2, Fdps, Rassf9, Hdac1-ps, Mthfd2l, B3gnt9, Fcgrt, Cdc42ep2, Fbxo36, Ttc22,
Fmnl2, Dzip3, Tnrc18, Stab2, Sulf1, Sardh, Pten, Anxa4, Herc1, Clstn1, Ttyh3, 1700030C10Rik, Stag1, Igsf3, Srebf2, Rbms3, Postn, Mecom, Ctsk, Lsp1, Tuba1a, Fads2, Chst7, Cacna2d3, Col8a2,
Numbl, Tesk2, Acsl3, Elovl6, Gm26992, Ssbp3, Cmya5, Papss2, Nt5c2, Fbn2, Slc24a3, Lpar2, Eya4, Qtman, Fat4, Plxdc1, Eln, Txnip, Il6st, Rfx3, Sptssa, Zfp36l2, Cdkn2c, Plxnd1, Hmgn2-ps,
Prdm6, Zfp395, Eml1, Gdf6, Galnt10, Otx1, Glt8d1, Cdh1, Maco1, Sh3pxd2a, Anxa6, Erdr1x, Gas2, Tmeff1, Emilin1, Dact1, Serpinb1a, Pmp22, Ptch1, Setbp1, Ndst1, Slc43a1, Vcam1, Klf11, Arid1b,
Ptprd, Ahdc1, Fmod, Col6a1, Limch1, Col1a1, Prrt2, Narf, Ephb2, Gp1bb, Mex3a, Tlcd3a, Zmiz1, Celf2, Kitl, Fxyd1, Gper1, Sppl3, Egln3, Nr2f2, Ebf3, Syne3, Hr, Map3k1, Epb41l4a,
Mdfic2, Nrp1, Ltbp1, Mrgprf, Aspn, Dcaf6, Tlr2, Erbb2, Fgfr3, Gm6969, Piezo2, Fam3c, Dpt, Gata6, Pi16, Ackr3, Map1a, Ablim1, Col5a2, Ctdspl, Arhgap28, Tspan5, Atraid, Gm10036, Mfhas1,
Ubn1, Sema3e, Gm28437, Olfml1, Efna5, Cdkn1b, Mrtfb, Septin5, Adamts20, Gm10118, Fads1, Cd248, Gm10182, Gpr39, Eno1b, Nudcd3, Tcf7l1, Sdhc, Ntn1, Stx5a, Marcks, Gxylt2, Gpr88, Mfap4, Pgam2,
Sorcs2, Dennd2b, Sparc, Maml2, Skida1, Ppic, Lrrtm3, Pdgfrb, Zfp521, 9030612E09Rik, Matn3, Tbx5, Mfap5, Comp, Cldn19, Slc44a1, Cxxc5, Gpsm2, Cdc42ep5, Dchs1, Dio3, Tcf7l2, Arrdc3, Lrrc17, H1f0

Study: GSE114244
